CPC020 PC3 6H-wortmannin-10.0
Homo sapiens, Enrichr library LINCS L1000 Chem Pert

Set type: genes differentially expressed after treatment with a drug or compound
Resource: https://clue.io/

Up-regulated or higher (174):
ABI2, CRY2, CCKBR, CCDC25, APOOL, NR0B1, PTK2B, FUBP1, DMTN, ERG, CCL5, ARID4A, RUSF1, DENR, AOX1, CCND1, AVPR2, DKK3, ILK, ADCYAP1, BIRC2, EPHA3, ETV2, DPM2, CTRB2,
CSTF1, ACACA, TACC2, ARHGEF6, ARHGEF15, IL17RC, CMKLR1, SPACA9, MPC2, CRTC3, GATA1, ENTREP3, CLN8, CNPY2, GSTM1, CCR6, GNL3L, BMP10, ATP11A, HIGD2A, NOSIP, MYG1, APOE, DDX52, DERA,
KIF5C, ANKMY1, ASCL3, ESD, GPER1, ASMTL, NFATC3, CEP72, PKP3, ADAM17, SMC1A, ACTL8, RAP1GAP, CPN2, NPHP4, SPAG7, HLA-F-AS1, CTAGE11P, ALDH1L1, CAPN6, EPOR, CBLL1, PUF60, VWA7, ARIH1,
ALDOB, CAPN10, ACAP1, PAGR1, BRCA2, GTF2H2B, KRT84, NOS3, CCDC106, ATP2C1, PUDP, ABI3BP, STK10, DRD1, GCAT, DMWD, ATXN10, CACNG5, CCR3, ATF4, EZH1, RFNG, CCR9, CFH, CYP51A1,
CLDN15, EHMT1, APOC4, DCAF11, CCNA2, GTF2H3, ACTG1, CTBP1, ATP5F1D, GLP2R, ASGR2, DNAI2, CHRNG, CLEC4A, PTPN12, TBXA2R, DUSP22, NNT, NR0B2, TRAPPC3, GNAI3, HLA-C, ADM, LEPR, ARL4D,
MAP2K5, PROS1, DCAF6, RTCB, IL4R, VAV3, BICD2, DCTD, ATG9A, ATXN2L, HTR5A, ITGAV, HIGD1B, SYK, CDX1, MPIG6B, CENPI, EDDM3A, DPT, HCCS, BRD2, GRIK1, FAM53C, JPT2, INTS3,
AP2S1, TSPAN3, APBB1, GABRA3, AGO2, DHRS12, COL16A1, DNMT3L, EPB41L3, LAMB4, ADIPOR1, PTBP2, CD47, PSMD9, AGK, CASP1, BCL6, COMMD4, FSTL3, DLGAP4, FLT1, HSD17B11, CREB3L1, HNF4G

Down-regulated or lower (149):
ABHD2, ACBD3, ACTB, ACTR5, ADCY1, AGGF1, AGK, ALAD, ALMS1, AMH, ANKHD1, ANKLE2, APPBP2, ARF1, ARL1, ARL2BP, ASB1, ATP5MJ, ATP5PF, ATP6V0E1, ATP8B2, ATP8B4, ATXN1, B4GALT4, BAD,
BATF, BCL6, BMP1, BMP7, BNIP3, BTBD7, BTN3A1, C2CD2, CACNA1I, CACNA1S, CASKIN2, CCNP, CCPG1, CD24, CD47, CD84, CD86, CDC123, CDC14A, CDC16, CDKL5, CES3, CETP, CHD8, CHST3,
CLDN11, CLDN9, CNIH1, CNN3, CNTRL, COBLL1, COL4A3, COL5A1, COL6A1, COPB2, COPS7B, COPS8, COX5B, CPOX, CR2, CRB1, CRISP3, CRK, CYLC1, DBN1, DDX6, DEGS1, DENND6B, DPP6, DRC4,
DSG2, DUSP3, DYRK1B, E2F3, EED, EFHC1, EGFR, EIF2B1, EIF4G1, ENOPH1, ERP44, FAM120A, FAT1, FERMT2, FIRRM, FLNB, FOLH1, GABRE, GFI1B, GFPT1, GFRA2, GPLD1, GPX7, GRAMD4, GRIA3,
GRK3, GTF2A1, GUCY1A2, H2AC6, H2AC8, HAUS7, HLA-DMA, HRH3, HROB, HSPH1, HTR3A, IFNA2, IGFBP1, IGFBP2, ITGA8, LINC01565, LMX1B, LPGAT1, LSR, MACF1, MELK, MPP3, MPZL1, NCK2, NOTCH2NLA,
NPAS1, NRAS, OXCT1, PAICS, PDIA6, PLP1, PLS3, PRAF2, PRKCI, PSME2, PSORS1C2, RPL39L, RPN1, RXYLT1, SPINK2, SSTR3, STAT5B, TBC1D13, TENT4A, TMEM161A, TNIP1, TRIM2, WASF3, ZC2HC1C
